# TFEB OE HUMAN GSE16267 CREEDSID GENE 2976 DOWN

Organism: Homo sapiens
Source: ChEA3 benchmark signatures
Content: genes that go down after a single transcription factor is knocked out, knocked down or overexpressed (GEO study)

Genes (239):
ABCD3, ACADM, ACLY, ACTG1, ACTR2, ACTR3, ADAM9, ANKLE2, ANLN, ANP32AP1, ANTXR1, ANXA1, ANXA2, ANXA2P2, ATP1A1, ATP6V1G2-DDX39B, AZIN1, BBX, BRIX1, BZW1, C4BPB, CACYBP, CALM2, CCN1, CCNB1,
CCT6A, CD55, CDC6, CHD4, CKS1B, CLPTM1L, CPS1, CSE1L, CSRP1, CTSC, CYP1B1, DDAH1, DDX17, DDX23, DDX5, DEK, DNAJB4, DNM1L, DPM1, DSP, DTL, ECT2, EEF1A1, EFEMP1, EID1,
EIF1, EIF1AX, EIF2S3, EIF3M, EIF4A2, EPRS1, ERH, EXO1, EZH2, FUBP1, FYN, G3BP1, GDA, GPRC5A, H1-4, H2AC18, H2AC20, H2AC21, H2AC4, H2AC6, H2AC7, H2BC12L, H2BC20P, H2BC7, H3C13,
H3C2, H3P6, H4C15, H4C2, H4C3, HEATR1, HERC4, HMGB1, HMGCR, HMGCS1, HNRNPA1L2, HNRNPA1P10, HNRNPA1P33, HNRNPA1P6, HNRNPAB, HNRNPC, HNRNPH1, HNRNPK, HNRNPM, HNRNPU, HSP90AA1, HSP90B1, HSPA8, HSPD1, ID3,
IFI44, IL18, IL6, ILF2, IPO7, ITGAV, JUN, KIF23, KPNA2, KPNB1, KRT18, KRT7, KRT8, KTN1, KYNU, LAMC1, LARS1, LDHA, LDHB, LIFR, LIMA1, LRPPRC, MALAT1, MB21D2, METAP2,
MICOS10, MIR622, MORF4L1, MPLKIP, MRPL51, MTA2, MTF2, MTREX, MYC, MYL6, MYO10, NAP1L1, NFKBIA, NNMT, NONO, NTN4, NUP155, NUP160, NUP88, OLR1, PABPC1, PCNA, PIP5K1A, PLAC8, PLK2,
PLOD2, PNRC2, POLR2B, PPP1CC, PPP1R15B, PRDX3, PRDX6, PRELID3B, PRPF4, PSMA1, PSMA4, PSMA5, PTGES3, PTP4A2, RABGGTB, RAD21, RARS1, RBM39, RBM4, RCN1, RGPD1, RGPD3, RGPD6, RGPD8, RIGI,
RMRP, RN7SK, RN7SL1, RNA18S5, RNA28S5, RNU1-28P, RNU1-3, ROCK2, RPL13AP5, RPL17, RPL21P28, RPL34, RPL5, RPL9, RPS15A, S100A10, SARS1, SEC63, SERPINE2, SF3B3, SF3B6, SH3KBP1, SLC38A2, SLC39A10, SMURF2,
SNORA70, SNORA73A, SNORD33, SNORD45A, SNORD76, SNORD78, SPAG9, SPDL1, SQLE, SRGAP2, SRSF1, SRSF5, SSB, STK38L, STXBP3, SUMO2, TAF13, TARS1, TES, TFRC, TGFBR1, THBS1, TMEM14B, TMPO, TMSB4XP6,
TOP2A, TOR1AIP2, TRA2B, TUBB, U2SURP, UAP1, USP1, USP10, WDR82, XPO1, XRCC5, YBX3, YME1L1, ZC3HAV1
